# PRKAA1 knockdown 96h HT29

Organism: Homo sapiens
Source: Enrichr library L1000 Kinase and GPCR Perturbations
Set type: genes differentially expressed after knockdown, knockout, mutation or overexpression of the named gene
Resource: https://clue.io/

Up-regulated or higher (300):
CPM, FDFT1, ARL5A, PPFIBP2, PDCD4, MAP2K5, FMO6P, NKX3-1, RAP1GAP, KIF25-AS1, SLC34A1, LGALS13, HSP90AB1, CANT1, MMP25, JUN, KCTD17, FARS2, SNX29, WWOX, SNTB2, G3BP1, PITX3, KRT9, NAV3,
IFI35, ZNF446, AP4E1, TRD, PRB3, MICAL3, ARHGEF40, CYP27B1, CDYL, SOX21, SMARCC1, PARP8, RFPL3S, IL12B, URB1, EFR3B, MYBPC3, ARPC5L, ESRRA, MTHFSD, ATIC, PKNOX2, AFF3, VPS37C, SLPI,
PDE1C, ZNF140, DVL2, PEAK1, THAP9, TACC1, TSEN2, SOCS1, MFN1, QPRT, CSTF2, TSC22D3, B3GAT1, ADARB2, FOXO3, AKIRIN2-AS1, KXD1, NR2E1, OVOL2, GFER, TWIST1, RACK1, TRPV5, CYP4F12, SYNDIG1,
RAD52, KDM5A, HRG, KSR1, IFIT2, LOC92249, ACTR8, MPHOSPH10, STXBP5L, KCNK10, CTAG2, DNAJB2, ERC2-IT1, TET3, HIPK2, KDM7A, KIF5A, C1QL1, SMR3B, TSR2, MUSK, RRP9, H2AC15, ZBP1, TTC33,
DNAJC4, TUBB7P, RAB6B, FAM13C, TMEM184C, GPR171, SENP7, HSPB1, CACTIN, CACNA1F, IKZF5, GTF2H2B, LMO7, SLC38A10, NUFIP1, GREB1L, ZNF175, FGF12, NENF, STAG2, CYP39A1, SAYSD1, ITM2B, TTLL5, IFIT1,
LOC100272228, CNPPD1, MAS1, PBRM1, AGTR2, OR12D3, DHRS7, SPACA1, CLEC2B, HOXB5, PRB4, PRKAA2, ALDH3A2, ACSL3, PARG, DPH5, PDE7B, TAF9B, CHRNG, GML, HPSE2, KRT33B, CCDC7, WNT6, ITGB3BP,
YBX3, DGCR11, MEF2D, BMP8B, LPIN1, TRAPPC3, RUNX1, EMX1, DUSP9, HSD17B7, CYP27A1, WIZ, EXD2, ALPL, CEP41, TMEM242, PNMA3, NSD3, KLK14, ARHGEF17, POMT2, GLP2R, PRKG2, PRKD1, KCNB1,
GLRA2, ASIC1, FAM89B, LUZP1, APIP, HLA-DOB, OR7C2, SYNE2, ZIM2, HRH4, DDIT4, CYP7A1, RBM41, HIVEP3, CCR8, EPS15L1, TUBA8, SIGLEC8, BBS9, FBLN2, SEMA6A, PPM1A, ALKBH1, SLC22A17, GDAP2,
NLE1, TRAC, PDS5B, SEPTIN4, SLC39A1, MC2R, SEPTIN2, FFAR3, ERG, TMEM161A, PADI1, NPC1, SLC41A3, CIRSR, SDK2, OR7A5, VSTM4, SSBP2, SSX3, RPS2P45, FAM204A, MCF2L2, RING1, HS3ST3B1, PDIA4,
ZNF471, RABL6, MTOR, DNM2, MAMLD1, IGHMBP2, GP5, ZNF609, RREB1, NIPAL3, CBLB, SEC23IP, TRIP11, ZNF205-AS1, NELFA, LDHA, GPR3, ZNF133, CDK7, RPL18, OPCML, GDE1, KLHL28, A2M, RALA,
EFHD1, SLC25A10, PPIG, CROCC, ZNF350, UGDH, CYP11B2, ELL, PSMA1, KLHDC2, LOC51145, CETN1, CAMK1D, FRY, RBP4, ASMTL-AS1, GK, KIR2DL1, SLC6A9, XPNPEP2, ERN2, SLC26A2, EMSY, CTNNA3, IBA57,
ZCCHC4, LARS2, LETM1, TNFRSF4, MROH9, ENOX2, ZNF324B, MZF1, ELK1, CTAGE1, FAM149B1, PURG, RORB, ZNF155, PLEKHA2, NEMF, RAB40C, SMARCA1, TCP11, CELF3, CEACAM6, NGDN, CEP290, SP110, SZRD1

Down-regulated or lower (300):
CENPT, FAM163A, RPL23A, ZNF550, CMPK1, VSIG10, CARTPT, CATSPERG, LIN37, MBD4, RPL9, DGCR8, BLOC1S1, FCF1, KIF2A, SOX30, SCYL3, PPP2R5A, ING2, ALG12, IRAK1, TGM2, PRRG2, RER1, HTR1A,
BNIP3, SSR4, NOVA2, CRHBP, VPS35L, LSM3, CTDNEP1, DNAJB12, ACHE, OR7E47P, ABHD14A, LINC00574, PEX7, SUV39H1, CORO1C, FSTL3, ETV7, H2BC9, PYGO1, CACNA1A, RFNG, PIK3C2G, DCAF10, LCP1, SSTR1,
PHTF1, ATN1, RAB40AL, DGKI, TOP3B, ANO2, CORO1B, POPDC2, MAPKAPK2, RBMY2FP, GTF3C2, ST8SIA2, PCDHA5, CAVIN3, MORF4L1, XAB2, RNF123, ATP7B, CMKLR2, ALG5, PAPPA, XYLB, RPL3L, RABEPK, CRX,
KCNE5, IAPP, SEPTIN11, GRM1, CIDEA, ADAM22, ZMYM1, SRRM1, TNIP1, CELA2A, FCGRT, BCL2, RPS23, H4C7, LTA4H, AGL, SCNN1A, POR, SMG6, VOPP1, KPTN, CFAP46, UTP3, CHD7, RPS18,
GPR85, PARD6B, RAB1B, THOC6, COQ8B, RPS24, ARMCX4, IFT52, MIP, MYEF2, FRK, CD36, CHAF1A, GRN, LPO, TMEM33, RUNDC3B, KIF24, COG7, GLB1, H2BC12L, OR7C1, NOL10, SPRYD7, MR1,
MRPL13, FGF16, NUDT13, CYP2R1, CTAGE11P, PPP2R2D, C16orf95, PART1, MAP3K5, B3GALNT1, SLC26A1, PPY2P, INCENP, EPHA1, FOXRED2, PALS2, THRA, UBP1, S100A11, NBN, PDLIM7, FOXP3, BEST2, HES1, POU3F3,
STX11, LRRC3, KLHL11, DCAF15, PIAS3, ZC3HAV1, NOS3, GRM2, CENPA, CENPM, SMARCA5, GSTT4, MYOF, MTO1, KIF26B, FIRRM, APPBP2, PPP2R3B, RFWD3, SEMA3B, UBE2N, CBFB, POLR2I, YWHAH, RPS10,
ADGRB3, CRYBA2, NSL1, MAP3K7, TMEM176A, NUSAP1, RBPJL, GDF11, ZNF623, HAO1, ZNF771, PSMD5, LYZL6, MLNR, SLC7A2, PRSS50, CLDN9, SPTB, AKR7A3, ST3GAL2, SRSF10, LOC81691, FMR1, PIGA, GPR176,
PON1, TPT1, PDCD2, GABBR1, ACADSB, EIF2S3, CALM1, MAIP1, FBXW10B, B9D2, ASPHD1, FXN, GOSR2, DLG2, USB1, INSL6, MCM6, RPL39, ARCN1, TBC1D13, SKA1, NRAS, PGAM2, NDUFA3, COLEC10,
CNOT9, CYTL1, MGAT5, SMTN, HDLBP, RPS12, EWSR1, HLA-DRA, GAPDH, KREMEN2, CALM2, DNTTIP2, TBX5, FAAH, PPM1G, MCAT, APC2, AGER, MTHFD2L, ANKS1B, KLHL22, SLC9A2, UBE2D3, CCT6B, EGF,
EFCC1, OPRL1, RPL32, DEPDC1, CACNA1I, RYK, CTRL, LBR, DOK3, FGF22, TRIB2, FAM168B, SLC25A22, RPS4X, CBL, GPR162, GHSR, WNT2, BICRAL, HIRIP3, SPCS3, LHFPL6, IRGC, OSM, TUBBP5,
NDRG4, ATR, APOE, NR5A1, TEP1, KIF2C, GNB1, EPB41L4A, GPR173, MOS, CAAP1, PPP6R2, RSRC1, CSRP1, MAP3K6, DOT1L, SMARCD3, PTPRS, SCNM1, H3-3B, NDUFV2, AKAP4, SIM2, SLC5A6, MISP
